# Indacaterol (maleate)_A498

Organism: Homo sapiens
Source: Harmonizome dataset Tahoe Therapeutics Tahoe 100M Perturbation Atlas
Set type: drug perturbation
Association: gene-drug perturbation associations by differential expression of gene following drug perturbation
Measurement: gene expression by RNA-seq

Indacaterol (maleate) perturbation in A498 cell line (Tahoe Therapeutics)

Increased expression (100):
- B2M (beta-2-microglobulin)
- ARL6IP1 (ARL6 interacting reticulophagy regulator 1)
- MYH9 (myosin heavy chain 9)
- HLA-B (major histocompatibility complex, class I, B)
- CALM2 (calmodulin 2)
- PTMA (prothymosin alpha)
- TPT1 (tumor protein, translationally-controlled 1)
- BIRC6 (baculoviral IAP repeat containing 6)
- STAT3 (signal transducer and activator of transcription 3)
- APOL1 (apolipoprotein L1)
- GCC2 (GRIP and coiled-coil domain containing 2)
- RABGEF1 (RAB guanine nucleotide exchange factor 1)
- CAVIN1 (caveolae associated protein 1)
- GOLGA4 (golgin A4)
- HYCC2 (hyccin PI4KA lipid kinase complex subunit 2)
- NRIP1 (nuclear receptor interacting protein 1)
- PTPRJ (protein tyrosine phosphatase receptor type J)
- ACBD3 (acyl-CoA binding domain containing 3)
- ANKRD10 (ankyrin repeat domain 10)
- RAB1A (RAB1A, member RAS oncogene family)
- KMT2C (lysine methyltransferase 2C)
- UGCG (UDP-glucose ceramide glucosyltransferase)
- PALM2AKAP2 (PALM2 and AKAP2 fusion)
- OGA (O-GlcNAcase)
- ACSL4 (acyl-CoA synthetase long chain family member 4)
- TM9SF2 (transmembrane 9 superfamily member 2)
- ARRDC3 (arrestin domain containing 3)
- CDK13 (cyclin dependent kinase 13)
- SDC4 (syndecan 4)
- VIM (vimentin)
- EIF2AK3 (eukaryotic translation initiation factor 2 alpha kinase 3)
- GGNBP2 (gametogenetin binding protein 2)
- ANLN (anillin, actin binding protein)
- APP (amyloid beta precursor protein)
- ATP1B1 (ATPase Na+/K+ transporting subunit beta 1)
- SCD (stearoyl-CoA desaturase)
- RPL37A (ribosomal protein L37a)
- KDM3A (lysine demethylase 3A)
- MINDY2 (MINDY lysine 48 deubiquitinase 2)
- SEPTIN9 (septin 9)
- RHEB (Ras homolog, mTORC1 binding)
- LITAF (lipopolysaccharide induced TNF factor)
- ITGAV (integrin subunit alpha V)
- ANKRD11 (ankyrin repeat domain 11)
- GIGYF2 (GRB10 interacting GYF protein 2)
- SF3B2 (splicing factor 3b subunit 2)
- RB1CC1 (RB1 inducible coiled-coil 1)
- DDIT4 (DNA damage inducible transcript 4)
- GNAI3 (G protein subunit alpha i3)
- ARFGEF2 (ARF guanine nucleotide exchange factor 2)
- BAZ1B (bromodomain adjacent to zinc finger domain 1B)
- FIP1L1 (factor interacting with PAPOLA and CPSF1)
- MPZL1 (myelin protein zero like 1)
- VCL (vinculin)
- XPO1 (exportin 1)
- WASL (WASP like actin nucleation promoting factor)
- EIF3E (eukaryotic translation initiation factor 3 subunit E)
- ANKRD17 (ankyrin repeat domain 17)
- NPM1 (nucleophosmin 1)
- PTPN1 (protein tyrosine phosphatase non-receptor type 1)
- ETS1 (ETS proto-oncogene 1, transcription factor)
- RSL1D1 (ribosomal L1 domain containing 1)
- SPARC (secreted protein acidic and cysteine rich)
- KLHDC10 (kelch domain containing 10)
- JAK1 (Janus kinase 1)
- PGK1 (phosphoglycerate kinase 1)
- EML4 (EMAP like 4)
- TPR (translocated promoter region, nuclear basket protein)
- HIF1A (hypoxia inducible factor 1 subunit alpha)
- CKAP5 (cytoskeleton associated protein 5)
- PPP1R15A (protein phosphatase 1 regulatory subunit 15A)
- CALR (calreticulin)
- PRRC2C (proline rich coiled-coil 2C)
- CBFA2T2 (CBFA2/RUNX1 partner transcriptional co-repressor 2)
- SEC63 (SEC63 protein translocation regulator)
- TGFB2 (transforming growth factor beta 2)
- RAD21 (RAD21 cohesin complex component)
- USP47 (ubiquitin specific peptidase 47)
- SLC25A36 (solute carrier family 25 member 36)
- TIAL1 (TIA1 cytotoxic granule associated RNA binding protein like 1)
- UTP6 (UTP6 small subunit processome component)
- YME1L1 (YME1 like 1 ATPase)
- ABCC1 (ATP binding cassette subfamily C member 1 (ABCC1 blood group))
- TM9SF3 (transmembrane 9 superfamily member 3)
- ANKRD33B (ankyrin repeat domain 33B)
- RARS1 (arginyl-tRNA synthetase 1)
- PRPF40A (pre-mRNA processing factor 40A)
- MAP3K2 (mitogen-activated protein kinase kinase kinase 2)
- TMEM263 (transmembrane protein 263)
- GOLGA2 (golgin A2)
- RBM25 (RNA binding motif protein 25)
- SKAP2 (src kinase associated phosphoprotein 2)
- TMED2 (transmembrane p24 trafficking protein 2)
- ESCO1 (establishment of sister chromatid cohesion N-acetyltransferase 1)
- PTP4A2 (protein tyrosine phosphatase 4A2)
- SUPT5H (SPT5 homolog, DSIF elongation factor subunit)
- TRIM24 (tripartite motif containing 24)
- ZBTB41 (zinc finger and BTB domain containing 41)
- DHRS3 (dehydrogenase/reductase 3)
- GFPT1 (glutamine--fructose-6-phosphate transaminase 1)

Decreased expression (100):
IGFBP3, POTEF, FRMD4A, GAPDH, CD44, FTH1, GPC6, FTL, PFN1, AKR1B1, TRIO, ASPH, CXCL8, GLIS3, RNF213, TSHZ2, MAP1B, ZC3HAV1, RAI14, RIGI, MX1, LOC112694756, PDIA3, HSPB1, TXNRD1,
NDRG1, CSF1, MYADM, EHBP1, DGKI, CREB5, P4HB, TAGLN2, IFI44L, KCNMA1, PKM, GDF15, SLC7A11, FAT1, UBA6, ZSWIM6, NHERF1, HMGA1, PHLDA1, LGALS3BP, ZFP36L1, RPS20, GLS2, SDCBP, TUSC3,
KYNU, IMMP2L, BNC2, EGFR, PBX1, VCAM1, DCBLD2, SON, ITGA3, MGAT5, IFIT2, DDX60L, KIRREL3, TUBA1B, EXT1, RPL28, FOSB, RUNX1, RPLP1, ANPEP, SLC7A5, CYB5R3, TMSB10, DPYSL3, CTSD,
CXXC1, MGST1, RPS2, FNDC3B, MARCKS, MAP4K4, FLNA, RPS4X, HMGB1, PML, RNASE1, CCL2, HSP90AA1, FLNC, PPP1R15B, RICTOR, ZNF207, PDE4D, DST, GRB10, OAS3, LAMA5, DIAPH3, SP100, LENG8
